# CRCGN015_MCF10A.TP53.M_24H:K19

Organism: Homo sapiens
Source: Harmonizome dataset Carcinogenome Chemical Perturbation Carcinogenicity Signatures
Set type: small molecule perturbation
Association: gene-small molecule perturbation associations by differential expression of gene following small molecule perturbation
Measurement: gene expression by L1000 assay

kynurenic-acid 103.62 um perturbation at 24 h in MCF10A.TP53.M (Carcinogenome)

Increased expression (14):
DYRK3, CCP110, NISCH, TIPARP, HBA1, DENND2D, VGLL4, STK10, DDR1, CAPN7, HBB, MAPKAPK2, LTF, MMP1

Decreased expression (12):
KIF14 PMM2 CCNB1 CD44 GADD45B ATF5 SGK1 RGS2 ATP11B ZNF551 DPP6 ASPM
